CPC005 HT29 24H-thapsigargin-10.0
Homo sapiens, Enrichr library LINCS L1000 Chem Pert

Set type: genes differentially expressed after treatment with a drug or compound
Resource: https://clue.io/

Up-regulated or higher (194):
ABHD2, ABHD4, ABR, ACLY, ACP1, ACP2, ACTG1, ACTL8, ACTN2, ADAM10, ADCYAP1, ADH5, AK2, AKR1C2, ALDH7A1, AMT, AMZ2, ANKRD12, ANP32A, ANXA2P1, AOX1, AP2S1, APEH, APOE, APOL5,
ARHGAP12, ARHGAP28, ARHGAP33, ARHGAP35, ARHGEF3, ARID1A, ASMT, ASRGL1, ATP11B, BATF, BNC2, BRD3OS, BTF3P11, BUB1, C11ORF48, C2CD5, C5, CA12, CA14, CACNA1D, CACYBP, CASKIN2, CASP1, CASP6, CASP8,
CBFA2T2, CBLL1, CCDC144A, CCL25, CCL5, CCR9, CD40, CD81, CDC14A, CDH3, CDHR1, CEBPD, CEP76, CFH, CFLAR, CGGBP1, CHCHD7, CHN2, CHRNA9, CIZ1, CLCNKB, CLN3, CLN5, CLTA, CNTN1,
COCH, COLGALT2, CORT, COTL1, CPD, CPED1, CRBN, CREB1, CREM, CROCCP3, CXCL11, CYP2J2, CZIB, DBH, DCAF10, DHRS2, DIO3, DLEC1, DLGAP4, DNMT3L, DSE, DSG1, DSG2, EDEM3, EFNB1,
EHD3, EHMT1, EN1, EOLA1, EP300, EP400, EPHA3, EPN2, EPOR, EPPK1, ERAP1, ERGIC3, ERLIN1, ESR1, EZH1, FAM3A, FEZ2, FICD, FOXF1, FOXO4, FRMPD1, FSCN1, GCAT, GCFC2, GDI2,
GNA11, GNG13, GPC4, GPRASP1, GRID2, GRM4, GTSE1, H4C1, HCG9, HCRTR2, HDAC1, HEY1, HLF, HNRNPH2, HSD17B11, IL22RA1, INHBE, IPO9, JUN, KIF15, LINC03124, LOXL1, LSM14A, MAIP1, MARS1,
MBNL2, MKNK1, MNAT1, MPIG6B, NAXD, NOS3, NOTCH1, NPC1, OTOF, PIGH, PKP3, PLS1, PLXNB1, PMM2, PNLIPRP2, PODXL, POLD4, POLR3F, POP4, POP5, PPARG, PRKAG2, PROS1, RGS9, RRP8,
SDHAF3, SIRT3, SLC30A10, SLC38A6, SNAPC3, SPACA9, SRPK3, SSBP2, STIMATE, TBC1D1, TKFC, TMEM39B, TPM1, TRIM13, TRIM2, TTC23, UTP25, VWA7, ZC3H7B

Down-regulated or lower (164):
ACOT7, ACTB, ACTR5, ADAM12, ADAM22, ADAM5, ADCK2, ADCY1, ADGRA2, ADGRE3, ADRB2, AGGF1, ALAD, ALOX12, AMD1, AMH, ANKHD1, ANKLE2, ANKRD1, ANKRD27, ANKRD36BP2, ANXA3, APAF1, APOA1, APP,
APPBP2, ARAP3, ARHGAP26, ARHGDIB, ARL1, ARMC8, ASB1, ASNS, ASTN1, ATP2A3, ATP5MJ, ATP6V0A1, ATP6V1D, ATP8B4, BAD, BBLN, BCKDHB, BCL6, BTN3A1, BUB1B, C2CD2, C7, CACNA1I, CACNG1, CAPN3,
CAPNS1, CCL22, CCNK, CD47, CD86, CDC14A, CDC16, CDC42EP3, CDH18, CDKL5, CENPA, CENPC, CES3, CHD8, CHRNA2, CHRNA4, CHST3, CIAO3, CLDN11, CLEC5A, CNGB3, CNOT4, COA1, COL4A6, COL5A1,
COX5B, CYP1A1, CYP2C9, DAXX, DBN1, DCAKD, DDOST, DEGS1, DLX4, DOT1L, DUSP3, EED, EGFL6, EGFR, EIF4EBP1, ELMO1, EML3, EPHA4, FAM120A, FAM13A, FBXW4P1, FERMT2, FGFR2, FOLH1, FRAT2,
FXYD3, GABPB1, GABRG2, GARNL3, GAS7, GFI1B, GK, GML, GNAS, GNB3, GPATCH3, GPLD1, GPM6A, GPR107, GPX7, GRK3, GUCA2B, GUCY1A2, H2AC4, H2AC6, H2AC8, H2BC5, HAMP, HFE, HLA-DRA,
HPCA, HROB, IKBKE, ITIH3, JHY, JMJD6, KIFBP, LAGE3, LINC00574, LRRC41, LSR, MACF1, MYL9, MYO1F, NENF, NUP133, OXCT1, PAFAH1B3, PLEKHH3, PPP1R13B, PRKCD, PSME2, PTPN21, PTPRC, RECK,
RPN1, SACK1E, SATB1, SMC4, STAT5B, TGFBR2, TIMM17B, TRAM2, TXNL4B, WASF3, YRDC, ZC2HC1C, ZNF821, ZNF862
